MPRIP
Homo sapiens, Harmonizome dataset CM4AI KOLF21J CRISPRi Gene Perturbation Atlas

myosin phosphatase Rho interacting protein.  (NCBI Entrez Gene Database, 23164)

Set type: gene perturbation
Association: gene-gene perturbation associations by differential expression of gene A following perturbation of gene B
Measurement: gene expression by RNA-seq

Increased expression (226):
CYP2F1, CELF3, TNFRSF6B, CRB1, DGAT2L6, AFM, GJB3, LMO1, AADACL2, AADACL3, DAPP1, IZUMO3, GIP, SLC6A2, ERVFRD-1, CLDN2, PTPRB, NKX2-5, OR2A1, GJA4, HRH1, INHBC, CD93, CEMP1, BMP8B,
GDNF, OLFM4, PRSS36, IFIT1B, COL15A1, LRRC61, PTK6, FAM216B, BRF2, CORO6, PRDM16, PTGS2, TTLL2, RGPD2, SNPH, TUBB8, EML4, MED17, ASPG, DIRAS2, MFAP4, NAGS, KCNRG, POSTN, ARSI,
TMC2, SPMAP2L, DIPK2B, DEPP1, SVBP, ERO1A, MCHR1, CD300LF, PNLIPRP2, ADGRG3, TCERG1L, STMN4, KASH5, RTL5, TAFA3, SPMIP9, AGA-DT, CSP2, CFAP97D2, H4C14, H3-7, GLYATL1B, CFAP276, CPHXL, FNDC11,
SPRR2F, XKR3, ZNF446, C9, ZFP3, EXOC3L4, TMEM179, GJD4, LOC124900192, SLC9A2, MIP, RNF212B, LYSMD1, SAMD15, LTF, CNTN6, PCP4L1, GCSAM, IMPG1, HS2ST1, HTR3E, ARL14EPL, PARVG, TMEM170B, STAC3,
SYT15, VIM, CNTF, SLC6A13, FOXE3, NUPR1, LMOD2, P2RY13, IFITM5, VWA7, ISL2, SSC5D, ANKS4B, CD53, POLR3D, PLET1, EDN1, PSMD5, BTNL2, AQP6, HSPA1L, TIGD3, IL21R, OLFML1, ADAM7,
LAIR1, ZCCHC12, KLK13, CD28, NKX6-3, IGIP, CLUL1, CNR2, GBX1, LMX1B, CCDC70, GJC3, ART1, PLCD4, SOSTDC1, PRSS33, COL6A5, IGF2, DND1, ASTL, FSHR, SAMD5, IGSF5, ANKRD55, ANKRD53,
CDH17, BCL2A1, CH25H, ATP1A4, NPR3, LGI1, TMEM52B, ASCL2, CHRDL2, LANCL3, ZNF404, KCNK15, XCR1, KCNH3, GRAP2, ST8SIA4, TTC36, FGF7, OVCH2, KLLN, SP9, CAND2, SPACA5, MYL9, LVRN,
CYP4A22, NR4A3, MPP4, PLA2G10, R3HDML, GAB3, KCNK7, LRCOL1, ZMYND15, ZMYND12, PTGDS, LPAR5, REC8, CARD9, TICAM1, POU3F3, KIAA0930, CPXM2, NUTM1, HORMAD2, SHD, ARMC3, CHEK1, PCNX4, NAF1,
FILIP1L, RFC1, MARK1, WSCD2, RRBP1, ZBTB5, KDM4C, BNC2, PPP3CA, EFR3B, RARG, PTPRA, TIGD5, CIB2, PALB2, TCN2, SNAP29, ATG3, UBE2E1, ADAMTS10, RPRD1A, SDF2L1, RNF24, CEP104, ZNF585A,
U2SURP

Decreased expression (124):
SH3GL2 MEF2C PEX10 DCDC2 GSTM2 PCDHB2 ZEB2 BTK RAB9B CCDC88A AP5S1 TCL1A ZNF185 CHRNA10 SERTM1 IKZF3 LGALS9 SLC44A4 ACTR8 KYNU CRIP1 NFKBIL1 ASMT MYO7A SRM
NKX3-1 BHLHE41 CYP39A1 ACTL6B ABCC11 HTRA3 RCAN1 LRRC51 TENT5D TMEM238L CTXND1 TMT1B ADPRH SPSB2 ZNF436 MPRIP SVEP1 ZFP28 ATP12A TMEM234 HAPLN1 RSPH14 CCDC125 H4C11 ZNF562
KLK7 USP22 NTF4 ANAPC2 MYH7B EFCAB9 CDHR4 ZNF540 KLC2 RASL11A EXT2 MOGS OTUB2 ABTB1 FAM209B RILPL2 ZNF837 EFEMP2 HGF EGLN1 RIOK1 CKS1B SHBG VENTX CCDC178
ZNF835 NOL11 ANGEL1 ZNF319 UNC13D HINT3 ADIPOR1 TULP4 INO80B STXBP5 GPRIN3 METTL27 EMC2 MMP11 C20orf96 ABCB5 MACF1 EIF3D C1GALT1 MAP2K6 HERC2 PBXIP1 RIGI CCDC102A CCNE2
RADIL HTATIP2 NHSL1 PTPRS NUP210L ZDHHC24 CALU RALGPS1 EEFSEC CFAP70 DACT3 SLC24A4 NR6A1 TMEM65 SCUBE3 ATP6V1C2 ZNF584 PSD4 PORCN VTA1 COLGALT2 EPCAM UGGT1 STAM2
